Organism: Homo sapiens
Source: CM4AI KOLF21J CRISPRi Gene Perturbation Atlas, Harmonizome

Up-regulated genes (272):
SECTM1, CABIN1, CMTM5, LCN12, KCNJ9, CEP295NL, SEMA6B, VCX, GBX1, UQCC4, PFDN6, KCNE2, ZCCHC3, PHB2, LCT, CPAP, PLIN4, GTF2E1, MRLN, NUTM2F, GLRA3, SLC52A1, COX8C, SSH2, LONRF3,
ASCL1, ABCA10, PITX3, CFAP68, ERAP2, PNLDC1, PBX1, CLEC20A, VSX1, CYTH3, COLEC10, SOX13, NTSR1, MAJIN, MAGEA4, MYH15, ITCH, ANKRD30A, PAGE4, ZNF528, TBXA2R, CYS1, SCRT2, FAM209B, CX3CL1,
MFAP5, GZMM, FGF10, CCDC197, CDS1, TACSTD2, SRD5A2, ATP2B3, ZC3H11D, SLX1B, HCRTR1, ATF6, ACOT13, TPTE, NDP, C4orf50, TXNDC8, ASB17, NR2E3, FGD3, PNMA8C, SLC6A3, PEAK3, TSPAN32, GTSF1,
UNC13C, CABP5, GRXCR2, CNGB1, SRPX2, LPCAT3, ADAM12, GSE1, DEFB131B, OSR2, GDF9, ALDH8A1, SLC7A8, BHLHE40, HAPLN2, RFPL3, KCNE4, ZIC1, DAND5, JAK3, MEMO1, GATA3, BDKRB1, IL11, HIGD1C,
PRAP1, LRG1, DDC, GABARAPL1, SYT15, EGFLAM, CDS2, P2RY2, PCDH8, CHRDL2, PGPEP1L, TMPRSS15, GAL3ST2, FLACC1, LAMB3, DNASE1L2, CCT6A, MUSTN1, GPD2, SLPI, PYDC5, PIWIL2, CIZ1, ABCC9, DMP1,
BTBD10, ALDH3A1, EMILIN1, ADAM2, SAG, CDH22, MPIG6B, SPRR2F, METAP2, SPINK1, CCR9, SCIMP, SPEF1, SPATA22, CFAP157, EIF2S3B, GPAT3, ADAD2, C11orf16, KISS1R, COQ7, LSP1, SBF1, ANGPTL8, CYP1A1,
TWIST1, HHATL, GZF1, KLK6, TEX12, WFDC6, ANKRD33, HACL2, FLOT2, A2M, SIM2, BMP5, NOX1, PRR29, ZAN, KYNU, KIZ, H4C15, SHBG, UTS2R, CLEC18A, C12orf43, KCTD8, LHX5, LUC7L,
CXCL2, STING1, PTER, UGT2B15, ADGB, POSTN, CST7, CAPN14, ASB2, UPK1B, CELA3A, RSPH10B, THPO, LANCL2, DNAJC3, TLR7, ETV2, GFRAL, PLCH1, AKAP10, GRIN1, LAIR1, GTF2A1, GOLGA8N, RRP7A,
ZDHHC14, MYH1, HEMK2, HNF1A, TSHZ1, VIPAS39, GOLGA8M, TLL2, ORM2, CYFIP1, MRPL53, OCM2, SNCG, TMEM255A, C2CD4B, MRPS18B, TBX10, MYCL, LAMB4, ERFE, GRHL3, CALHM3, SLC17A3, CFAP97D1, LRRC36,
BTC, ACTG2, UTP18, TBX22, AJM1, TKTL2, DMTF1, TM2D3, C1orf167, C2CD4A, TBX3, ENPP6, TMTC2, FCGR2A, SAMD5, AFP, ETFB, TMEM132E, WNT11, OR7D2, MAG, TAS2R46, CDK5R2, CABS1, SPATA31H1,
SLC6A13, MSX1, NIPAL4, SOX7, LRTM3, LORICRIN, CKB, EXTL1, STAR, LDHC, TMEM245, XCR1, IL16, EPCAM, GARIN6, IL2RA, APOL3, ADAM7, TGM2, MAL, TMPRSS11F, SMIM5

Silenced gene: ARHGAP27
